BRD-K64800655_PHA-793887_HCC515_24_h_1.11_um
Homo sapiens, Harmonizome dataset LINCS L1000 CMAP Signatures of Differentially Expressed Genes for Small Molecules

Set type: small molecule perturbation
Association: gene-small molecule associations by differential expression of gene following small molecule perturbation
Measurement: gene expression by L1000 assay

Increased expression (69):
H2BC5 FABP4 MAST2 SQLE CD24 CCND1 P4HTM AIF1 HLA-DQA1 PI3 CTSA GLS GAA LXN CXADR SGCE RBKS ISG20 JAG1 DUOX2 UBXN4 RABAC1 CTSC DSP AGR2
LGMN DHRS2 TPD52 TM4SF1 F13A1 CPD TNFRSF10B MSMO1 H2BC12 S100P HSP90B1 REEP5 H2AC6 RCBTB2 SCPEP1 HMGCS1 1060P11.3 PEG10 CYB5R1 ITGAV TP53I3 PIK3R3 LPIN1 ATP2B1 DDX17
SPATA20 IL32 SLC2A3 CD163 FCGBP TPP1 SPINK1 IFI27 COL9A2 EFEMP1 S100A8 PIEZO2 CRIP1 IDS PDZK1IP1 SLC12A2 TES SF3B1 CAP1

Decreased expression (173):
AEBP1, AKR1C3, ALDH1A3, ANP32B, ANP32E, ANPEP, APOBEC3B, ASF1B, ASPM, ATAD2, AURKA, BDH1, BIRC5, BRCA1, BUB1, BUB1B, CA2, CAV1, CCNA2, CCNE2, CCNF, CD44, CDC20, CDC25A, CDC45,
CDC6, CDCA3, CDCA4, CDCA8, CDK1, CDKN3, CDT1, CENPA, CENPE, CENPF, CENPM, CENPN, CENPU, CEP55, CHAF1A, CIT, COL6A2, DAPK1, DBF4, DCK, DHFR, DLGAP5, DLK1, DNAJA3, DONSON,
DTL, EEF1A2, EIF4EBP1, EIF5, EIF5A, ESPL1, EXO1, EZH2, FAM111A, FANCI, FASN, FEN1, FGF13, FOXM1, GINS1, GINS2, GPNMB, GTSE1, H2AX, H2AZ1, HBE1, HELLS, HJURP, HMGA1, HMGB2,
HMGN2, HMMR, KCNS3, KIF11, KIF14, KIF15, KIF18B, KIF20A, KIF20B, KIF23, KIF4A, LDHB, LIG1, LMNB1, LMNB2, LTF, LY6E, MAD2L1, MCM10, MCM2, MCM3, MCM4, MCM5, MCM6, MCM7,
MELK, MKI67, MSH6, MTHFD2, MYBL2, NCAPD2, NCAPG, NCAPG2, NCAPH, NDC80, NEIL3, NEK2, NEMP1, NIBAN1, NPY1R, NSD2, NUCKS1, NUSAP1, OIP5, PBK, PCLAF, PCNA, PDE4B, PHGDH, PIMREG,
PLAAT4, PLK1, PLK4, POLE2, PRC1, PRIM1, PSAT1, PSRC1, PTGDS, PTTG1, RACGAP1, RAD51, RAD51AP1, RAD54B, RANBP1, RFC3, RFC4, RMI1, RNASEH2A, RRM2, SMC2, SMC4, SPARC, SPC25, STMN1,
SUV39H1, TACC3, TFAP2B, TIMELESS, TK1, TMEM47, TMPO, TMSB15A, TNIK, TOP2A, TPX2, TRIP13, TRMT5, TROAP, TTK, TYMS, UAP1, UBE2S, VRK1, WNT5A, YKT6, ZBTB18, ZWINT
